# RPS6KA3

Organism: Homo sapiens
Source: Harmonizome dataset CM4AI KOLF21J CRISPRi Gene Perturbation Atlas
Set type: gene perturbation
Association: gene-gene perturbation associations by differential expression of gene A following perturbation of gene B
Measurement: gene expression by RNA-seq

ribosomal protein S6 kinase, 90kDa, polypeptide 3. This gene encodes a member of the RSK (ribosomal S6 kinase) family of serine/threonine kinases. This kinase contains 2 non-identical kinase catalytic domains and phosphorylates various substrates, including members of the mitogen-activated kinase (MAPK) signalling pathway. The activity of this protein has been implicated in controlling cell growth and differentiation. Mutations in this gene have been associated with Coffin-Lowry syndrome (CLS). [provided by RefSeq, Jul 2008] (NCBI Entrez Gene Database, 6197)

Increased expression (233):
GPR25, LACTBL1, MLANA, WNT8A, CRYGA, FCAMR, DIO3, OR52E4, JCHAIN, C21orf140, CNTN6, PRSS36, GPR84, ABCB11, MYOM3, TRIM72, F7, C9orf152, RGPD4, CRH, RLN3, ASGR2, MYL4, R3HDML, IQSEC3,
APOA5, MYPN, NLRP13, IL17F, NKPD1, BANF2, IFITM10, NFE2, HIGD1C, MAS1, ARSH, TLDC2, FGF6, PCDHGA12, FAM81B, DHRS9, GRM6, DSPP, SPDYE2B, MYH13, GLIPR1L2, RLBP1, OR2A2, PRB1, GPR75,
CST11, TACR2, ZACN, OVOL3, NKX2-4, IRF5, SCRT2, APOBEC4, TBX3, CD79A, CKM, MAG, OR7C1, NXPE1, TRIM63, USP26, SLC26A9, OR10AG1, OR10A3, C8orf48, SKOR1, SSMEM1, OLFM4, LRRC73, RPE65,
TNFSF10, TIMD4, PEAR1, CTRC, ADGRE1, DUXB, CD19, SPAM1, PKP1, HGF, GRXCR2, CCNB3, MFAP4, CXCR6, EZHIP, PLA1A, H4C12, PRR35, IMPG1, SULT1E1, NHERF4, AMN, C2CD4A, C22orf42, PEAK3,
STPG3, DGCR6, SLC7A9, PTF1A, GLT1D1, F2RL3, AKNAD1, ACP4, PIP, HTR1B, LITAFD, WNT10B, WNT2, CLEC18A, CCDC70, EOMES, MB, ACKR5, SERPINB2, WASL-DT, CLEC1A, PDCD1LG2, GDPD3, GSTA2, DLX2,
PRSS33, LY9, PSG8, LYPD5, TFAP2A, AQP8, TGM6, HTRA4, SP100, ABCA10, PROP1, BDKRB1, ST6GALNAC2, H1-6, CD177, DNAAF1, AQP10, TTC36, IFNE, TEX38, PTPN6, SMPX, SLC8A3, TMEM86A, RSPH4A,
FADS6, RBMXL3, EDN3, AQP9, OTC, DEFB131B, KRTAP21-2, PLA2G4D, HSF4, THTPA, KCNS1, LRRC46, CYP8B1, OR1B1, CCL24, DUSP13B, FGF22, SCN2A, WDR90, WDR75, MAPRE1, EXD3, ASGR1, POU6F2, FGF16,
MMP3, MSC, BARX1, HSPB2, KCNV2, GOLGA8B, TBC1D8B, PPT1, RHBDL2, LSR, DDX27, RBM26, H2AC21, RPS27L, LZTFL1, GLB1L, MCOLN1, ATP5MF, PTPMT1, PGK1, PSMA2, CLDN20, LRFN2, DYNLL1, PRAF2,
SLC35B3, ELOA, SLITRK4, ANKRD63, CP, ERP29, TSPAN2, VSIG10L, GATD3, FOXRED2, ADD2, ABCC6, ABI1, PSPC1, SCYL1, SLC66A3, LDOC1, SERPINB6, LASP1, GFM1, BCAT1, CHST6, ARL6IP1, APLP2, ANKDD1A,
RITA1, SLC7A5, AZIN2, SNX6, FDX1, ZNF574, FSBP, POLR2E

Decreased expression (99):
LOC114841035, SPINK1, SLC16A14, GNAT2, PARP10, CORO6, CXCR5, CXCR4, ZFAND5, DBH, BRDT, VWC2L, AQP1, SLC26A7, RORC, MZB1, IQCN, PIRT, TUBA4B, PLA2G2A, OR2AT4, FAM178B, TRIM7, PLCD4, GOLGA6L4,
LECT2, HIGD2B, FAM43A, NRG1, NSUN6, VCAN, GMFB, NKD2, CNDP1, NOS1AP, LRRIQ3, UHRF2, PIP4P2, HP1BP3, RNF111, EIF4E3, ARHGEF18, NIPAL2, KIF20A, MED20, TRIM61, ZNF610, OGFOD2, TMEM203, ZNF761,
TMEM232, KIRREL1, MAP3K9, FBXO17, ECI2, ADGRF3, BRD3OS, ODC1, DRD4, SFRP5, DLX4, HELB, MEMO1, DNLZ, N4BP2L1, SNRNP70, PTPRD, SZT2, WNT3, RIN1, PTGER3, TGFBRAP1, SLC5A8, ADGRE2, B3GNT9,
GPAT3, TMEM61, FBXO10, ABL2, OSBPL3, FMO5, FGF13, CADPS2, SLC26A8, HS3ST2, SLC38A10, TMC7, POU3F1, GALC, AGFG2, LINC02610, FANCL, THSD4, NKX1-2, P4HA3, RINL, C14orf93, GPR19, FAAP24
